Set: Genes Down-Regulated In Microglial Cells Of R6/2 Vs WT PMID32681824
Species: Mus musculus
Database: Enrichr library HDSigDB Mouse 2021
Study: PMID:32681824
Set type: gene signatures collected for Huntington's disease research
Resource: https://www.hdinhd.org/

Genes (30):
- Sparc (secreted acidic cysteine rich glycoprotein)
- Ctss (cathepsin S)
- Slc1a3 (solute carrier family 1 (glial high affinity glutamate transporter), member 3)
- C1qa (complement component 1, q subcomponent, alpha polypeptide)
- Hexb (hexosaminidase B)
- Phactr1 (phosphatase and actin regulator 1)
- Gpr34 (G protein-coupled receptor 34)
- Numb (NUMB endocytic adaptor protein)
- Selplg (selectin, platelet (p-selectin) ligand)
- Plcl2 (phospholipase C-like 2)
- P2ry12 (purinergic receptor P2Y, G-protein coupled 12)
- Epb41l2 (erythrocyte membrane protein band 4.1 like 2)
- Arhgap5 (Rho GTPase activating protein 5)
- Atp2b1 (ATPase, Ca++ transporting, plasma membrane 1)
- Pcp4 (Purkinje cell protein 4)
- Spag5 (sperm associated antigen 5)
- Arpp21 (cyclic AMP-regulated phosphoprotein, 21)
- Lrmda (leucine rich melanocyte differentiation associated)
- Ppp3ca (protein phosphatase 3, catalytic subunit, alpha isoform)
- Pde10a (phosphodiesterase 10A)
- Spock3 (sparc/osteonectin, cwcv and kazal-like domains proteoglycan 3)
- Scn4b (sodium channel, type IV, beta)
- Plp1 (proteolipid protein (myelin) 1)
- Bank1 (B cell scaffold protein with ankyrin repeats 1)
- Cx3cr1 (C-X3-C motif chemokine receptor 1)
- Penk (preproenkephalin)
- Nav2 (neuron navigator 2)
- Klf12 (Kruppel-like transcription factor 12)
- Cst3 (cystatin C)
- Lgmn (legumain)
